# EC-18-TF61_1uM

Organism: Homo sapiens
Source: Harmonizome dataset NIBR DRUG-seq U2OS MoA Box Gene Expression Profiles
Set type: drug perturbation
Association: gene-drug perturbation associations by differential expression of gene following drug perturbation
Measurement: gene expression by RNA-seq

Dose=1uM, PF-429242, Site-1 Protease (S1P) Inhibitors targeting MBTPS1 (Novartis, 23661637)

Increased expression (5):
- GNAS (GNAS complex locus)
- RPS13 (ribosomal protein S13)
- RHOG (ras homolog family member G)
- RPL31 (ribosomal protein L31)
- SNU13 (small nuclear ribonucleoprotein 13)

Decreased expression (13):
- SCD (stearoyl-CoA desaturase)
- FASN (fatty acid synthase)
- FADS2 (fatty acid desaturase 2)
- FDFT1 (farnesyl-diphosphate farnesyltransferase 1)
- MVD (mevalonate diphosphate decarboxylase)
- CALR (calreticulin)
- DHCR7 (7-dehydrocholesterol reductase)
- SREBF1 (sterol regulatory element binding transcription factor 1)
- LMBR1 (limb development membrane protein 1)
- ERG28 (ergosterol biosynthesis 28 homolog)
- LPCAT3 (lysophosphatidylcholine acyltransferase 3)
- KRT17 (keratin 17)
- QPRT (quinolinate phosphoribosyltransferase)

Link: https://pubchem.ncbi.nlm.nih.gov/compound/23661637
